Organism: Homo sapiens
Source: Enrichr library LINCS L1000 Chem Pert
Set type: genes differentially expressed after treatment with a drug or compound
Resource: https://clue.io/

Up-regulated or higher (100):
- AAGAB (alpha and gamma adaptin binding protein)
- ACAA2 (acetyl-CoA acyltransferase 2)
- ADAM12 (ADAM metallopeptidase domain 12)
- ADAM17 (ADAM metallopeptidase domain 17)
- ADCYAP1 (adenylate cyclase activating polypeptide 1)
- ADH5 (alcohol dehydrogenase 5 (class III), chi polypeptide)
- ADRA2A (adrenoceptor alpha 2A)
- ADRA2B (adrenoceptor alpha 2B)
- AKR1B1 (aldo-keto reductase family 1 member B)
- ANKRA2 (ankyrin repeat family A member 2)
- ANP32E (acidic nuclear phosphoprotein 32 family member E)
- AOX1 (aldehyde oxidase 1)
- APBA1 (amyloid beta precursor protein binding family A member 1)
- APBB1 (amyloid beta precursor protein binding family B member 1)
- ARIH1 (ariadne RBR E3 ubiquitin protein ligase 1)
- ASRGL1 (asparaginase and isoaspartyl peptidase 1)
- ATXN10 (ataxin 10)
- BBIP1 (BBSome interacting protein 1)
- BMP10 (bone morphogenetic protein 10)
- C1orf35 (chromosome 1 open reading frame 35)
- C1QA (complement C1q A chain)
- CACNG4 (calcium voltage-gated channel auxiliary subunit gamma 4)
- CACNG5 (calcium voltage-gated channel auxiliary subunit gamma 5)
- CCL5 (C-C motif chemokine ligand 5)
- CFH (complement factor H)
- CHRNA3 (cholinergic receptor nicotinic alpha 3 subunit)
- CLDN15 (claudin 15)
- CLN8 (CLN8 transmembrane ER and ERGIC protein)
- COL19A1 (collagen type XIX alpha 1 chain)
- COPZ1 (coat protein complex I subunit zeta 1)
- CORO1A (coronin 1A)
- COX7C (cytochrome c oxidase subunit 7C)
- CPA2 (carboxypeptidase A2)
- CREB1 (cAMP responsive element binding protein 1)
- CTRB2 (chymotrypsinogen B2)
- CYP1A2 (cytochrome P450 family 1 subfamily A member 2)
- CYP51A1 (cytochrome P450 family 51 subfamily A member 1)
- DKK3 (dickkopf Wnt signaling pathway inhibitor 3)
- DTNA (dystrobrevin alpha)
- EPS8L1 (EPS8 signaling adaptor L1)
- ERG (ETS transcription factor ERG)
- ERLIN1 (ER lipid raft associated 1)
- ESR1 (estrogen receptor 1)
- EZH2 (enhancer of zeste 2 polycomb repressive complex 2 subunit)
- FGF5 (fibroblast growth factor 5)
- FOXM1 (forkhead box M1)
- GAA (alpha glucosidase)
- GNL3L (G protein nucleolar 3 like)
- GRWD1 (glutamate rich WD repeat containing 1)
- GYS1 (glycogen synthase 1)
- H2BC8 (H2B clustered histone 8)
- HADHA (hydroxyacyl-CoA dehydrogenase trifunctional multienzyme complex subunit alpha)
- HRC (histidine rich calcium binding protein)
- IDH1 (isocitrate dehydrogenase (NADP(+)) 1)
- IDUA (alpha-L-iduronidase)
- IKBKB (inhibitor of nuclear factor kappa B kinase subunit beta)
- IL12A (interleukin 12A)
- ITGB2 (integrin subunit beta 2)
- ITPR1 (inositol 1,4,5-trisphosphate receptor type 1)
- JPT2 (Jupiter microtubule associated homolog 2)
- KCTD14 (potassium channel tetramerization domain containing 14)
- LRPAP1 (LDL receptor related protein associated protein 1)
- MAN2B1 (mannosidase alpha class 2B member 1)
- MEIS3P1 (Meis homeobox 3 pseudogene 1)
- MT1G (metallothionein 1G)
- MTCL1 (microtubule crosslinking factor 1)
- NBR1 (NBR1 autophagy cargo receptor)
- NOP14-AS1 (NOP14 antisense RNA 1)
- NPR1 (natriuretic peptide receptor 1)
- NQO2 (N-ribosyldihydronicotinamide:quinone dehydrogenase 2)
- NRXN2 (neurexin 2)
- NUDT9 (nudix hydrolase 9)
- PIGF (phosphatidylinositol glycan anchor biosynthesis class F)
- PMAIP1 (phorbol-12-myristate-13-acetate-induced protein 1)
- POP4 (POP4 ribonuclease P/MRP subunit)
- PSMB1 (proteasome 20S subunit beta 1)
- RASGRP2 (RAS guanyl releasing protein 2)
- RBM48 (RNA binding motif protein 48)
- RIMS2 (regulating synaptic membrane exocytosis 2)
- RRP8 (ribosomal RNA processing 8)
- SH3BP5 (SH3 domain binding protein 5)
- SLC14A2 (solute carrier family 14 member 2)
- SLC29A1 (solute carrier family 29 member 1 (Augustine blood group))
- SLC5A6 (solute carrier family 5 member 6)
- SMC1A (structural maintenance of chromosomes 1A)
- SMNDC1 (survival motor neuron domain containing 1)
- SOD2 (superoxide dismutase 2)
- SPDL1 (spindle apparatus coiled-coil protein 1)
- SPINK2 (serine peptidase inhibitor Kazal type 2)
- SRC (SRC proto-oncogene, non-receptor tyrosine kinase)
- SRCAP (Snf2 related CREBBP activator protein)
- STK10 (serine/threonine kinase 10)
- STUM (stum, mechanosensory transduction mediator homolog)
- SYNGR3 (synaptogyrin 3)
- TBX10 (T-box transcription factor 10)
- TDRD3 (tudor domain containing 3)
- TSKU (tsukushi, small leucine rich proteoglycan)
- UBQLN2 (ubiquilin 2)
- ZNF821 (zinc finger protein 821)
- ZNF83 (zinc finger protein 83)

Down-regulated or lower (118):
- EED (embryonic ectoderm development)
- CUL9 (cullin 9)
- CLEC7A (C-type lectin domain containing 7A)
- AGXT (alanine--glyoxylate aminotransferase)
- IL27RA (interleukin 27 receptor subunit alpha)
- AMIGO2 (adhesion molecule with Ig like domain 2)
- APPBP2 (amyloid beta precursor protein binding protein 2)
- IL1B (interleukin 1 beta)
- RAI14 (retinoic acid induced 14)
- GUCY1A2 (guanylate cyclase 1 soluble subunit alpha 2)
- ARHGAP35 (Rho GTPase activating protein 35)
- CDK16 (cyclin dependent kinase 16)
- CYP2A7 (cytochrome P450 family 2 subfamily A member 7)
- HTR3A (5-hydroxytryptamine receptor 3A)
- BCLAF1 (BCL2 associated transcription factor 1)
- PTPN13 (protein tyrosine phosphatase non-receptor type 13)
- EDNRB (endothelin receptor type B)
- CPLANE1 (ciliogenesis and planar polarity effector complex subunit 1)
- VPS72 (vacuolar protein sorting 72 homolog)
- CALCRL (calcitonin receptor like receptor)
- EPX (eosinophil peroxidase)
- GNAS (GNAS complex locus)
- ALDH4A1 (aldehyde dehydrogenase 4 family member A1)
- GFPT1 (glutamine--fructose-6-phosphate transaminase 1)
- ODAD2 (outer dynein arm docking complex subunit 2)
- NPBWR2 (neuropeptides B and W receptor 2)
- BNIP3L (BCL2 interacting protein 3 like)
- MAPKAPK5 (MAPK activated protein kinase 5)
- HNRNPH2 (heterogeneous nuclear ribonucleoprotein H2)
- PPID (peptidylprolyl isomerase D)
- EPS8 (EGFR pathway substrate 8, signaling adaptor)
- PPIB (peptidylprolyl isomerase B)
- CRK (CRK proto-oncogene, adaptor protein)
- LSR (lipolysis stimulated lipoprotein receptor)
- ACTR5 (actin related protein 5)
- WIPI1 (WD repeat domain, phosphoinositide interacting 1)
- CDKN2D (cyclin dependent kinase inhibitor 2D)
- BTBD3 (BTB domain containing 3)
- CALD1 (caldesmon 1)
- AKR7A2 (aldo-keto reductase family 7 member A2)
- CIAO3 (cytosolic iron-sulfur assembly component 3)
- DLGAP1 (DLG associated protein 1)
- BECN1 (beclin 1)
- CALM1 (calmodulin 1)
- FOLH1 (folate hydrolase 1)
- ABCE1 (ATP binding cassette subfamily E member 1)
- BBIP1 (BBSome interacting protein 1)
- ATXN7L1 (ataxin 7 like 1)
- LOC100287483
- HNRNPL (heterogeneous nuclear ribonucleoprotein L)
- ATP6V1D (ATPase H+ transporting V1 subunit D)
- COA1 (cytochrome c oxidase assembly factor 1)
- CCL22 (C-C motif chemokine ligand 22)
- CSGALNACT2 (chondroitin sulfate N-acetylgalactosaminyltransferase 2)
- DCUN1D4 (defective in cullin neddylation 1 domain containing 4)
- KHDC4 (KH domain containing 4, pre-mRNA splicing factor)
- ACKR4 (atypical chemokine receptor 4)
- ALDH18A1 (aldehyde dehydrogenase 18 family member A1)
- CDC25A (cell division cycle 25A)
- CCNT2 (cyclin T2)
- ADGRB1 (adhesion G protein-coupled receptor B1)
- HDAC6 (histone deacetylase 6)
- HFE (homeostatic iron regulator)
- CSNK1A1 (casein kinase 1 alpha 1)
- SPAG7 (sperm associated antigen 7)
- CHRNA5 (cholinergic receptor nicotinic alpha 5 subunit)
- CRISP3 (cysteine rich secretory protein 3)
- STAT5B (signal transducer and activator of transcription 5B)
- RETREG2 (reticulophagy regulator family member 2)
- EPM2AIP1 (EPM2A interacting protein 1)
- GABRG2 (gamma-aminobutyric acid type A receptor subunit gamma2)
- FZR1 (fizzy and cell division cycle 20 related 1)
- ARAP3 (ArfGAP with RhoGAP domain, ankyrin repeat and PH domain 3)
- CASP7 (caspase 7)
- OGDH (oxoglutarate dehydrogenase)
- CDK2 (cyclin dependent kinase 2)
- GTPBP4 (GTP binding protein 4)
- AICDA (activation induced cytidine deaminase)
- AKT1 (AKT serine/threonine kinase 1)
- FDPS (farnesyl diphosphate synthase)
- HDC (histidine decarboxylase)
- BAHD1 (bromo adjacent homology domain containing 1)
- CENPN (centromere protein N)
- CA4 (carbonic anhydrase 4)
- CD164 (CD164 molecule)
- PMPCA (peptidase, mitochondrial processing subunit alpha)
- PNLIPRP2 (pancreatic lipase related protein 2 (gene/pseudogene))
- NTRK2 (neurotrophic receptor tyrosine kinase 2)
- TGFBR2 (transforming growth factor beta receptor 2)
- CCNA1 (cyclin A1)
- ASGR2 (asialoglycoprotein receptor 2)
- NR2F6 (nuclear receptor subfamily 2 group F member 6)
- PIP4K2B (phosphatidylinositol-5-phosphate 4-kinase type 2 beta)
- RPL39L (ribosomal protein L39 like)
- NALF2 (NALCN channel auxiliary factor 2)
- BEND5 (BEN domain containing 5)
- CCDC81 (coiled-coil domain containing 81)
- ATP2B3 (ATPase plasma membrane Ca2+ transporting 3)
- CD7 (CD7 molecule)
- CASP3 (caspase 3)
- TWF2 (twinfilin actin binding protein 2)
- STAMBP (STAM binding protein)
- ADI1 (acireductone dioxygenase 1)
- APRT (adenine phosphoribosyltransferase)
- FAS (Fas cell surface death receptor)
- DEGS1 (delta 4-desaturase, sphingolipid 1)
- IKBKE (inhibitor of nuclear factor kappa B kinase subunit epsilon)
- FAM149B1 (family with sequence similarity 149 member B1)
- OXCT1 (3-oxoacid CoA-transferase 1)
- COCH (cochlin)
- COL10A1 (collagen type X alpha 1 chain)
- AGER (advanced glycosylation end-product specific receptor)
- CLDN11 (claudin 11)
- ANXA11 (annexin A11)
- HTR2C (5-hydroxytryptamine receptor 2C)
- DDX19A (DEAD-box helicase 19A)
- ARL6IP4 (ARF like GTPase 6 interacting protein 4)
- COX7A2 (cytochrome c oxidase subunit 7A2)

Gene list: CPC017 NPC 24H-kf 38789-10.0
